# CPC014 MCF7 6H-mls-0315771.0001-10.0

Organism: Homo sapiens
Source: Enrichr library LINCS L1000 Chem Pert
Set type: genes differentially expressed after treatment with a drug or compound
Resource: https://clue.io/

Up-regulated or higher (46):
PTK2B, C2orf68, AASS, RPAP1, USP14, MBNL2, KANSL1L, CRBN, KCND3, ALDOB, BNC2, NOC2L, METTL4, ABAT, PCLAF, MISP, TMEM258, LOXL1, AKAP9, AMZ2, LOC100170939, SMC1A, APBB2, RAC2, CANT1,
CASKIN2, ABCA1, SYNGR3, LYRM1, ERGIC3, CCR3, CACFD1, CD81, CLN3, MAPKBP1, PKP3, ANKRD12, B3GALT1, HNRNPM, CDHR1, PROS1, AMT, EP300, ERLIN1, ACSL5, SH3BP5

Down-regulated or lower (9):
LOC100508797 AKAP13 TM4SF1 CCNC CHML APMAP TMEM230 NPY NQO2
